Organism: Homo sapiens
Source: Enrichr library LINCS L1000 Chem Pert
Set type: genes differentially expressed after treatment with a drug or compound
Resource: https://clue.io/

Up-regulated or higher (10):
RETREG2, DLK2, AP3S2, PPAT, CTNNA1, LRRC15, KIFBP, PAGR1, ATP5MJ, CCKBR

Down-regulated or lower (18):
ALDOA AP2B1 APBA1 BNC2 CD7 CD86 CNPPD1 IFI44L KCNF1 NOSIP PAPPA2 PPP1R17 RAB11B RGS10 RNMT TRIB1 WNT7A WSB2

Set: CPC008 VCAP 24H-BRD-K58853583-10.0
